Dimethyl fumarate_NCI-H460
Homo sapiens, Harmonizome dataset Tahoe Therapeutics Tahoe 100M Perturbation Atlas

Dimethyl fumarate perturbation in NCI-H460 cell line (Tahoe Therapeutics)

Set type: drug perturbation
Association: gene-drug perturbation associations by differential expression of gene following drug perturbation
Measurement: gene expression by RNA-seq

Increased expression (100):
PDE4D, FN1, COL5A2, PSD3, PDE10A, MCL1, PITPNC1, PM20D1, CD55, AGAP1, NALF1, CDH11, CDH13, FNDC3B, MAML3, PDE3A, P3H2, DST, ASPH, PCBP3, PLCB1, DOCK4, SPTBN1, PTPRM, EFNA5,
PDLIM5, AUTS2, COL8A1, DOCK5, DPP10, PLEKHA5, SMOC1, GDA, PRKN, SEMA3A, ZC3HAV1, HSPA8, TGFBI, SPOCK1, DYNC1H1, COL4A6, TBXT, GRAMD1B, TBC1D8, BASP1, NHS, IMMP2L, ADGRD1, SLC2A13, COL4A5,
DGKD, AKAP13, EPB41L3, HLA-A, NPAS2, NRCAM, ATP2B1, SMYD3, NCOR2, KYNU, RAD51B, PRELID2, WARS1, VCL, ADARB2, MSN, EEF2, SLC38A2, RPL3, LSAMP, FNDC3A, LAMA5, ENO1, CTIF, CTNND2,
P4HB, TTC28, STC1, ADAMTS6, GPC6, TNFAIP3, ATXN1, TENM3, SH3KBP1, LIMCH1, MAP7, HSP90AA1, SRGAP1, KIAA0825, FLNA, HLA-B, SERPINE2, RPS12, SLC44A1, GBE1, IGF1R, LOC112694756, RPL37A, RASSF8, SDK1

Decreased expression (100):
- HSPA5 (heat shock protein family A (Hsp70) member 5)
- HSP90B1 (heat shock protein 90 beta family member 1)
- TXNRD1 (thioredoxin reductase 1)
- TMSB10 (thymosin beta 10)
- FTL (ferritin light chain)
- NAMPT (nicotinamide phosphoribosyltransferase)
- TFPI2 (tissue factor pathway inhibitor 2)
- NAP1L1 (nucleosome assembly protein 1 like 1)
- CYP1B1 (cytochrome P450 family 1 subfamily B member 1)
- MDM2 (MDM2 proto-oncogene)
- TAF1D (TATA-box binding protein associated factor, RNA polymerase I subunit D)
- CXCL8 (C-X-C motif chemokine ligand 8)
- RPS24 (ribosomal protein S24)
- HSPD1 (heat shock protein family D (Hsp60) member 1)
- NPM1 (nucleophosmin 1)
- CANX (calnexin)
- NUCKS1 (nuclear casein kinase and cyclin dependent kinase substrate 1)
- TKT (transketolase)
- SPAG9 (sperm associated antigen 9)
- PTMA (prothymosin alpha)
- EIF1 (eukaryotic translation initiation factor 1)
- HSP90AB1 (heat shock protein 90 alpha family class B member 1)
- GOLGA4 (golgin A4)
- RPL12 (ribosomal protein L12)
- RTN4 (reticulon 4)
- ERO1A (endoplasmic reticulum oxidoreductase 1 alpha)
- RGS2 (regulator of G protein signaling 2)
- GARS1 (glycyl-tRNA synthetase 1)
- MATR3 (matrin 3)
- HNRNPU (heterogeneous nuclear ribonucleoprotein U)
- RPLP1 (ribosomal protein lateral stalk subunit P1)
- KDM3A (lysine demethylase 3A)
- S100A10 (S100 calcium binding protein A10)
- WDR43 (WD repeat domain 43)
- LMAN1 (lectin, mannose binding 1)
- RPLP0 (ribosomal protein lateral stalk subunit P0)
- HIF1A (hypoxia inducible factor 1 subunit alpha)
- RPL23 (ribosomal protein L23)
- MORF4L2 (mortality factor 4 like 2)
- RAP1B (RAP1B, member of RAS oncogene family)
- NOP58 (NOP58 ribonucleoprotein)
- ARID4B (AT-rich interaction domain 4B)
- TOMM20 (translocase of outer mitochondrial membrane 20)
- PABPC1 (poly(A) binding protein cytoplasmic 1)
- MAP3K2 (mitogen-activated protein kinase kinase kinase 2)
- YBX1 (Y-box binding protein 1)
- DDX56 (DEAD-box helicase 56)
- S100A6 (S100 calcium binding protein A6)
- USP3 (ubiquitin specific peptidase 3)
- RBM39 (RNA binding motif protein 39)
- LUC7L3 (LUC7 like 3 pre-mRNA splicing factor)
- MXI1 (MAX interactor 1, dimerization protein)
- PSMD14 (proteasome 26S subunit, non-ATPase 14)
- LRPPRC (leucine rich pentatricopeptide repeat containing)
- PDGFA (platelet derived growth factor subunit A)
- MARCHF6 (membrane associated ring-CH-type finger 6)
- SLC25A5 (solute carrier family 25 member 5)
- RSRC2 (arginine and serine rich coiled-coil 2)
- SRGN (serglycin)
- HYCC2 (hyccin PI4KA lipid kinase complex subunit 2)
- AP3B1 (adaptor related protein complex 3 subunit beta 1)
- ZC3H15 (zinc finger CCCH-type containing 15)
- KIF21A (kinesin family member 21A)
- EIF5B (eukaryotic translation initiation factor 5B)
- PDIA4 (protein disulfide isomerase family A member 4)
- ZNF207 (zinc finger protein 207)
- SLC25A36 (solute carrier family 25 member 36)
- TSC22D2 (TSC22 domain family member 2)
- TM4SF1 (transmembrane 4 L six family member 1)
- RBM25 (RNA binding motif protein 25)
- PNRC1 (proline rich nuclear receptor coactivator 1)
- CCT4 (chaperonin containing TCP1 subunit 4)
- NPEPPS (aminopeptidase puromycin sensitive)
- IARS1 (isoleucyl-tRNA synthetase 1)
- RIOK3 (RIO kinase 3)
- NPR2 (natriuretic peptide receptor 2)
- TNPO1 (transportin 1)
- EIF4A1 (eukaryotic translation initiation factor 4A1)
- OGA (O-GlcNAcase)
- RPL32 (ribosomal protein L32)
- PAN3 (poly(A) specific ribonuclease subunit PAN3)
- PHIP (PHIP subunit of CUL4-Ring ligase complex)
- ATP5F1E (ATP synthase F1 subunit epsilon)
- SERBP1 (SERPINE1 mRNA binding protein 1)
- PRRC2C (proline rich coiled-coil 2C)
- PPP2R2A (protein phosphatase 2 regulatory subunit Balpha)
- PLCB4 (phospholipase C beta 4)
- ARF1 (ARF GTPase 1)
- ARL6IP1 (ARL6 interacting reticulophagy regulator 1)
- RNF145 (ring finger protein 145)
- RPL6 (ribosomal protein L6)
- PMAIP1 (phorbol-12-myristate-13-acetate-induced protein 1)
- PTGES3 (prostaglandin E synthase 3)
- HNRNPD (heterogeneous nuclear ribonucleoprotein D)
- CCT8 (chaperonin containing TCP1 subunit 8)
- EIF3E (eukaryotic translation initiation factor 3 subunit E)
- TM9SF3 (transmembrane 9 superfamily member 3)
- ANXA1 (annexin A1)
- TRA2A (transformer 2 alpha homolog)
- ENAH (ENAH actin regulator)
